Organism: Homo sapiens
Source: Harmonizome dataset LINCS L1000 CMAP Signatures of Differentially Expressed Genes for Small Molecules
Set type: small molecule perturbation
Association: gene-small molecule associations by differential expression of gene following small molecule perturbation
Measurement: gene expression by L1000 assay

Increased expression (67):
- HAPLN1 (hyaluronan and proteoglycan link protein 1)
- FXYD5 (FXYD domain containing ion transport regulator 5)
- STEAP1 (STEAP family member 1)
- KCNK3 (potassium two pore domain channel subfamily K member 3)
- NSG1 (neuronal vesicle trafficking associated 1)
- EPYC (epiphycan)
- LCN2 (lipocalin 2)
- COL1A1 (collagen type I alpha 1 chain)
- CALD1 (caldesmon 1)
- MAGEA6 (MAGE family member A6)
- RGS5 (regulator of G protein signaling 5)
- ADD3 (adducin 3)
- SCNN1A (sodium channel epithelial 1 subunit alpha)
- SDC2 (syndecan 2)
- ALDH2 (aldehyde dehydrogenase 2 family member)
- DDR2 (discoidin domain receptor tyrosine kinase 2)
- COMP (cartilage oligomeric matrix protein)
- RGCC (regulator of cell cycle)
- MAGEA3 (MAGE family member A3)
- NLRP2 (NLR family pyrin domain containing 2)
- MUC16 (mucin 16, cell surface associated)
- LTA4H (leukotriene A4 hydrolase)
- PCK1 (phosphoenolpyruvate carboxykinase 1)
- RCN3 (reticulocalbin 3)
- FOSB (FosB proto-oncogene, AP-1 transcription factor subunit)
- CLIC5 (CLIC family member 5)
- PCCA (propionyl-CoA carboxylase subunit alpha)
- 1060P11.3
- COL6A1 (collagen type VI alpha 1 chain)
- UGP2 (UDP-glucose pyrophosphorylase 2)
- LAPTM4B (lysosomal protein transmembrane 4 beta)
- CFD (complement factor D)
- ANXA1 (annexin A1)
- TPM2 (tropomyosin 2)
- COL6A3 (collagen type VI alpha 3 chain)
- ALDH5A1 (aldehyde dehydrogenase 5 family member A1)
- TMEM47 (transmembrane protein 47)
- CAV2 (caveolin 2)
- PGK1 (phosphoglycerate kinase 1)
- COL3A1 (collagen type III alpha 1 chain)
- CFH (complement factor H)
- NLGN4X (neuroligin 4 X-linked)
- SPARC (secreted protein acidic and cysteine rich)
- HLA-DQA1 (major histocompatibility complex, class II, DQ alpha 1)
- GPM6A (glycoprotein M6A)
- SH3BGR (SH3 domain binding glutamate rich protein)
- PCDH9 (protocadherin 9)
- EMP1 (epithelial membrane protein 1)
- AEBP1 (AE binding protein 1)
- CTSZ (cathepsin Z)
- NEBL (nebulette)
- COL1A2 (collagen type I alpha 2 chain)
- COL5A2 (collagen type V alpha 2 chain)
- PLS3 (plastin 3)
- SEMA3A (semaphorin 3A)
- COL11A1 (collagen type XI alpha 1 chain)
- CEACAM6 (CEA cell adhesion molecule 6)
- PCP4 (Purkinje cell protein 4)
- SORD (sorbitol dehydrogenase)
- FCGRT (Fc gamma receptor and transporter)
- ALOX5 (arachidonate 5-lipoxygenase)
- CCN2 (cellular communication network factor 2)
- VIM (vimentin)
- ENPP1 (ectonucleotide pyrophosphatase/phosphodiesterase 1)
- IL1R1 (interleukin 1 receptor type 1)
- TGFBI (transforming growth factor beta induced)
- CETN2 (centrin 2)

Decreased expression (98):
ABL1, ADO, AKR1B10, AQP3, ARHGEF3, ARID4B, BAG5, BAMBI, BCL6, BLCAP, CA12, CA2, CCL19, CCL5, CCNF, CDC25A, CDC42EP4, CDCA4, CDK7, CDKN1B, CGRRF1, CHSY1, COIL, CXCL14, DDIT4,
DNAJB1, DST, EIF5, FABP4, FEM1C, FEZ1, FOXJ3, GATA3, GEM, HES1, HEY1, HILPDA, HSPA6, IER2, IER3, IER5, IGL, ISG20L2, JCHAIN, KAT6B, KRT6B, KYNU, LMO2, MAT2A, MED13,
MRPS30, MTSS1, MYC, N4BP2L2, NFKBIA, NOTCH2NLA, NPY1R, NR2F2, NRIP1, PARP2, PDGFA, PIK3R1, PLEKHF2, PLK1, PLK2, POLG2, PPM1D, PROM1, PTGER4, RHOB, RPP38, RRAS2, SESN1, SLC19A2, SLC30A1,
SMAD3, SOX4, SPEN, SPOCK1, STC2, TACSTD2, TAF1D, TASOR2, TBP, TFAP2C, TLCD3A, TLK2, TM2D3, TOB1, TSC22D2, TSKU, UGT2B28, VGLL4, WEE1, XBP1, ZMYM2, ZNF267, ZW10

Set: BRD-K85853281_-666_MCF7_6.0_h_10.0_um
